Ifnb1 Induction mouse GSE3400 sample 1752
Mus musculus, Enrichr library Gene Perturbations from GEO

Study: GSE3400
Set type: genes differentially expressed after knockdown, knockout, mutation or overexpression of the named gene
Resource: http://www.ncbi.nlm.nih.gov/geo/

Up-regulated or higher (309):
Ifitm3, Pxk, Dab2, Isoc1, Vcan, G3bp2, LOC100504882, Ifit2, Tnc, H2-T22, Marchf5, Hk1, Acta2, Irf9, Agrn, Lats2, Xpo6, Slc25a44, Tapbp, Arl6ip1, Ccl2, H2ac6, Lsm14a, Cd164, Necap1,
Vps54, Il1rl1, Sfmbt2, Map2k1, Cmpk2, Rab9, Rpsa-ps10, Tubb2a, Litaf, Kat2b, Cmtr1, Rpl6, Gna13, Tmsb10, B2m, Mt2, Mx1, Ppa1, Ifi211, Gadd45g, Mx2, Socs1, Cpne3, Ly6e, Ythdf1,
Adar, Grina, Tgif1, Aifm1, Irx3, Psme1, Mob1a, Anxa4, Plgrkt, Hspd1, Tmod3, H2-K1, Sap30, Xdh, Nub1, Stat1, Mthfd2, AIM1, Atf4, Ccnl2, Plk4, Rtn3, Sptlc2, Npc2, Myh9,
Pdk3, Dusp1, Prnp, Isg15, Gadd45b, Ddx24, Myadm, Cox6a1, Wdr1, Snx2, H2-T13, Ctnnd2, Zfp36, Pnpt1, Uba7, Parp8, Psma2, Capza2, Psat1, Ptx3, Ahcy, Abhd16a, Sgk1, Itgb1, Apbb1ip,
Sat1, Timp3, Slc25a28, Lima1, Carhsp1, Rars1, Klf4, Rnf19b, Serpine1, Rin2, Psmd7, Elob, Samhd1, Ptpn13, Cited2, Tspo, Igtp, Lgals9, Irgm1, Shisa5, Lgals3bp, Gbp3, Nisch, Iigp1, Pnp,
Itm2b, Gm5643, Ccnd3, Mov10, Plac8, Fndc3a, Acaa1a, Rps7, Stxbp1, Gbp2, Snx10, Osmr, Trim25, Rnpepl1, Cyp1b1, Tor3a, Fbn1, Mpp1, Pcdha12, Atp1b3, Rps15a, Rhoc, Usp18, Lgals8, Ccnd2,
Ptgs2, Ifi202b, Dscaml1, Slc12a2, Cbx4, Tut7, H2-Q7, Spsb1, Pomp, Selenot, Znfx1, Ranbp1, Nupr1, Snai2, N4bp1, Rsrp1, Ctps1, Tspan31, Fcf1, Vmp1, Col5a2, Pabpc1, Cxcl10, Rsad2, Thbs1,
Rpl7a, Csf1, Fdft1, Ifit1, Rpl5, Cask, Rock2, Brox, H3f3b, Rps27rt, Etnk1, Eif4a2, Eif2ak2, Il15ra, Fth1, Gbp2b, Ankfy1, Akr1b1, Atp5c1-ps, Tbrg1, Trib3, Tnfrsf11b, Mafk, Tubb6, Pttg1,
Slc3a2, Anxa1, Igfbp2, Ywhaz, AI607873, Nampt, Ifih1, Il13ra1, Llgl1, Map4k3, Ube2l6, Serpinh1, Rpl22l1, Ly6c1, Slc7a5, STXBP3A, H2-K2, Isg20, Anxa6, Ehmt2, Cct3, Gnb4, Vps26a, Erh, Usp1,
Rad21, Irf1, Tab2, Pml, Msn, Psmb10, Ppp1r15b, Tcirg1, Tor1aip2, Ptbp3, Ifi203, Gspt1, Myd88, Ywhah, Rdx, Ifi204, Tgtp1, Cd47, Vcl, Yipf4, Irf5, Rcn1, Has2, Fstl1, Tbk1,
Ifi47, Cox18, Twist1, Ugdh, Timp1, Cnot1, Rab18, Otud5, Plscr2, Tap1, Psme2, Psmb8, Sumo1, Col4a1, Gbp7, Dok1, Errfi1, H2-D1, Armcx2, Hmox1, Trim21, Trafd1, Irgm2, H2-T18, Ifit3,
Rps6ka4, Serpinb9, Nutf2, Daxx, Psmb2, Mir686, Tjp1, Rps17, Rps5, Unc5c, H2-L, Hspa1b, Irf7, Casp4, Ywhag, Clic4, Ccl7, Ly6a, Dync1h1, Anxa8, Pi4k2a, Ccdc6, Cdc42se1, Pcna, Ldha,
Ifi35, Serpinb6a, Dek, Fhl2, F3, Smc4, Chmp4b, Fgfr1, Ogfr

Down-regulated or lower (291):
2610042L04Rik, Abce1, Actb, Actg1, Actr3, Adrm1, Ahcyl1, Aimp2, Akr1b8, Anapc4, Anapc5, Angptl2, Ank, Anln, App, Arhgef25, Arl2bp, Arpc3, Arpc4, Atp5po, Atp6v0b, Atp6v0c, Atp6v0d1, Atp6v0e, Atp6v1c1,
Atp6v1g1, Bag2, Bhlhe40, Bok, Bud31, Bzw1, Bzw2, Calm1, Calm2, Calu, Cav1, Cbfb, Ccn2, Ccn4, Ccn5, Cct8, Cd24a, Cd63, Cd9, Cebpz, Cfdp1, Cfl1, Chpf, Cks1b, Cltc,
Cnbp, Col5a1, Col6a1, Col6a3, Commd4, Copb2, Cox17, Cox7c, Cpe, Crlf1, Csrp2, Cst3, Cstb, Ctbp1, Ctsa, Ctsd, Cul4a, Cxcl5, Dag1, Ddx5, Degs1, Dlg1, Dnm1, Dpp7, Dynll1,
Eef1a1, Efnb2, Eid1, Eif2s3x, Eif3g, Eif3j1, Eif5, Elovl5, Emp1, Fam98a, Fkbp5, Fn1, Ftl1-ps2, Gaa, Gabarap, Gar1, Gas1, Gcsh, Gja1, Gjb3, Glmp, Gm10221, Gm10709, Gm11847, Gnai3,
Gpx1, Grcc10, Gsk3a, Gsn, Gstp1, Gtf2f2, Gtpbp4, Hmga2, Hmgb3, Hmgcs1, Hmgn1, Hnrnpk, Hnrnpm, Hpcal1, Hsp90ab1, Hsp90b1, Hspa8, Dap, Idi1, Impdh2, Bri3, Jtb, Jund, Kdelr3, Kif20a,
Kpnb1, Lamp1, Lamtor1, Lamtor3, Laptm4b, Lbr, Ldlr, Lgals1, Lin7c, Lmo7, Lrrc58, Lrrc8a, Lxn, Maged1, Map1lc3a, Mapk6, Marveld1, Mat2a, Matr3, Max, Mdh2, Mfge8, Midn, Mmp14, Mrfap1,
Mrpl51, Mrpl52, Msmo1, Mt3, Mxd4, Myl12b, Ncbp2as2, Ndufa7, Ndufv1, Nhp2, Nop10, Nrdc, Nrp1, Nucleolin, Nudt3, Ostc, Oxct1, Pcbp1, Pcnp, Pcolce, Pdgfa, Pdha1, Pdrg1, Pgrmc1, Pisd,
Pja1, Plec, Plp2, Plpp1, Ccn3, Ppib, Ppp1r14b, Ppp1r18, Ppp2cb, Prrx2, Prss23, Psd, Psmc2, Psmd1, Ptp4a1, Ptpn1, Pttg1ip, Pycr2, Rab11b, Rab5if, Rack1, Ralbp1, Ran, Rasa1, Retreg1,
Rhoa, Rhod, Rnf149, Rnf181, Rpl10a, Rpl19, Rpl23a, Rpl28, Rpl3, Rpl41, Rpl7, Rplp0, Rplp1, Rps10, Rps18-ps6, Rps23, Rps24, Rps3a1, Rps6, Rragc, Rsu1, S100a4, S100a6, Sar1a, Scd1,
Scd2, Scpep1, Sec13, Sem1, Septin7, Serp1, Sfr1, Sft2d1, Spp1, Sh3bgrl, Slc20a1, Slc25a17, Slc25a4, Slc39a7, Smoc2, Snx3, Sp3, Sqle, Srm, Srp9, Srsf2, Srsf6, Stmn1, Stmp1, Sumo3,
Supt6, Swi5, Tagln, Timm23, Tmed2, Tmem123, Tmem165, Tmem250, Tmx1, Tomm34, Top1, Tpi1, Tpm1, Tpt1, Tsc22d1, Tspan9, Tsr1, Tuba1a, Tuba1b, Tuba1c, Tuba3b, Tubb5, Txndc5, Txnl4a, Txnrd1,
U2af2, Uba5, Ubb, Ube2i, Ubxn4, Uqcrb, Uso1, Usp10, Wdr83os, Xpnpep1, Ybx1, Ybx3, Zdhhc16, Zfp703, Zfp960, Znrd2
